Gene list: CPC006 A549 6H-ct-200783-10.0
Species: Homo sapiens
Database: Enrichr library LINCS L1000 Chem Pert
Set type: genes differentially expressed after treatment with a drug or compound
Resource: https://clue.io/

Up-regulated or higher (42):
ANGPTL2, ANP32E, AP3S2, APEH, APOE, ARG2, ATP9A, BSPRY, C11orf71, CAB39, CCDC59, CD6, CEP104, CYP2U1, DICER1, DTNB, DYNLL1, EI24, ELF5, ERG, FBXL6, GLB1L, HCG4B, HSPH1, HUS1,
IGHM, IKBKB, IKBKE, KLHL21, MTHFD2, NMT1, NOP16, NREP, ODR4, P4HA2, PHGDH, PRCP, PTK2B, UBE2C, WASHC3, XK, ZNF586

Down-regulated or lower (54):
CERS2, DTX2, PIP4K2A, LDHC, HNRNPL, NPR2, LSM14A, PTPRC, KIAA0509, ITFG2, CBX8, BICD2, ETF1, CCDC40, ARHGAP19, IGFALS, IDH1, ULK2, ZNHIT3, PBX1, KCNJ12, IL16, SKP1, LILRA6, IL17RC,
PMEPA1, ARMH3, ABCD3, CMPK1, EHMT1, AKT1, CD3E, PGM1, CD63, KCNK5, CALY, DCP1A, CDK5RAP3, CAD, PPIA, LDB3, HESX1, AKTIP, IL27RA, H4C4, NUBP2, IDH2, PPWD1, CDKN2D, KIAA0753,
KIAA0513, IFNW1, PPP2R5D, PPFIBP2
